# CPC006 HT29 6H-fluspirilen-4.21

Organism: Homo sapiens
Source: Enrichr library LINCS L1000 Chem Pert
Set type: genes differentially expressed after treatment with a drug or compound
Resource: https://clue.io/

Up-regulated or higher (24):
- CD163 (CD163 molecule)
- EDA (ectodysplasin A)
- NUDT21 (nudix hydrolase 21)
- NPEPL1 (aminopeptidase like 1)
- CXCL11 (C-X-C motif chemokine ligand 11)
- ARHGAP28 (Rho GTPase activating protein 28)
- ZNF10 (zinc finger protein 10)
- CBFA2T2 (CBFA2/RUNX1 partner transcriptional co-repressor 2)
- RPA1 (replication protein A1)
- RREB1 (ras responsive element binding protein 1)
- NAXD (NAD(P)HX dehydratase)
- AMELY (amelogenin Y-linked)
- CLPX (caseinolytic mitochondrial matrix peptidase chaperone subunit X)
- REEP4 (receptor accessory protein 4)
- NOTCH1 (notch receptor 1)
- CSF2RA (colony stimulating factor 2 receptor subunit alpha)
- DSG2 (desmoglein 2)
- CFAP45 (cilia and flagella associated protein 45)
- NFIB (nuclear factor I B)
- IGHM (immunoglobulin heavy constant mu)
- ANAPC5 (anaphase promoting complex subunit 5)
- ABL1 (ABL proto-oncogene 1, non-receptor tyrosine kinase)
- BATF (basic leucine zipper ATF-like transcription factor)
- PWP1 (PWP1 homolog, endonuclein)

Down-regulated or lower (13):
AGRN, ATXN2L, CAPN10, CENPM, CLDN7, DOCK6, GAP43, GNG11, GRN, SPX, ZNF287, ZSCAN5A, ZSWIM1
